Organism: Homo sapiens
Source: CM4AI KOLF21J CRISPRi Gene Perturbation Atlas, Harmonizome

Up-regulated genes (258):
DAGLB, ASCL2, LYZL1, EIF4E2, LOC124906892, NSL1, TGFBRAP1, RGS9BP, MAP3K7CL, TSPAN19, BCL2A1, OLIG1, PTGS1, SFRP1, VXN, RASGRF1, CST5, NCF1, GPBAR1, KLC1, SLC17A8, CDHR5, FASTKD1, CHRND, FTCD,
POF1B, OR51B5, CEP295NL, CCL25, ITGAL, GPNMB, PAIP1, IP6K3, GPR35, LST1, ALDOB, HSPB2, ZNF470, FAM149A, MYOZ2, MYCT1, KLK7, CATSPERH, INSM1, PRSS38, HHEX, CSNK2A2IP, C4orf17, AHSG, SLITRK1,
KLHL30, NR2E3, NOD2, COL5A3, ADGRG1, FGF16, OR52E5, DCAF10, LRRC25, NSDHL, HLF, NPBWR1, DMC1, DSG1, FOXS1, TNMD, ENTPD8, ZNF726, ASCL5, SLC11A1, HNF4A, IER3IP1, ARMC12, ZNF705A, PLA2G4E,
MMP13, SACK1B, ZMPSTE24, GJB3, ZNF804A, PRG4, PLA2G12B, NGRN, ACSM4, RELN, AMER3, LVRN, LRRN4CL, GSC, CFAP47, ABCC12, TRIL, HOPX, SCN2B, INCA1, PCDHA13, LOC124903233, TMEM139, RPL7, IL19,
PASD1, OTUD6A, SLC25A30, RSPH4A, GLUD2, BPIFB4, GBX1, ZFHX3, ZNF468, SPINT3, HMX3, APOM, WDR38, PIK3CB, COL20A1, SOAT2, SDR39U1, IZUMO1, FOLR1, PLSCR3, IRAG2, CD19, LCN10, ANGPTL8, MRPS18B,
PKP1, MSMB, LY96, PPBP, SH2D3C, IL5, ACTL8, DPYSL4, PNMA6F, TYW3, LY6G6C, SPEF1, ERI3, LRRC15, WFDC10A, CIBAR2, TGM2, TRIM7, CEACAM20, VWA3B, UBE2C, GPR3, PDE1B, UPK3A, TMEM121,
IL1B, SLC26A5, SPAG8, AHNAK, GABRE, CCN5, CATIP, MUC19, HSD17B3, ZNF619, PRIMPOL, TNPO3, SWAP70, PPP1R3E, NSUN6, CATSPER2, ADGRF1, ITGAD, HTR1E, TMPRSS12, NR5A1, CHI3L2, GALP, YIPF6, CARD6,
RRP7A, RPS6KB2, CFAP99, CACNG3, ATF7IP2, HEATR4, CLDND2, SH3TC1, CLEC6A, KLK15, APC2, UBXN10, LMO1, UNC5B, IFITM10, C9, ZMYND10, SLC39A14, NAP1L5, NLRP5, STRC, CPA2, CDH22, TCIM, MRPL14,
APOH, TMEM184A, THSD8, C1QTNF2, SPATA31F1, CFAP61, RASSF6, LRRTM2, ASB12, SUGP2, TEX48, IGFL3, MPL, SLC24A5, NGB, TNFRSF6B, SPDYE2B, APH1A, SPINK6, PNLDC1, PAGE2B, H4C13, IL26, LRRC32, CCNF,
KCNG1, COL8A1, CARD9, MAGED4, HRAS, LOXL4, THPO, LUC7L3, PRDM1, KLHL34, CSF1R, CELA3B, ALG10B, DAXX, CENPI, SDSL, TULP2, CRTAM, PER1, OR10A2, RPSA, SLC5A7, GNGT2, C1orf141, LANCL1,
GOLGA7B, SPRR1B, PSTK, PCMTD2, SERPINB2, NPAS4, FOXA1, GSTT2

Silenced gene: FBXO28
